Organism: Mus musculus
Source: Enrichr library RNAseq Automatic GEO Signatures Mouse
Set type: genes differentially expressed between conditions of a GEO RNA-seq study

Up-regulated or higher (250):
Gpc4, Ctps1, Pde4b, Mt3, Fas, Bcar1, Sbno2, Niban2, Sdc4, Arhgef17, Serpine2, Ccng1, Tmem200a, Rgs4, Pltp, Dock5, Ier3, Tspan17, Sorbs2, Nfasc, Aldh4a1, Pfkfb3, Creb3l1, Il6ra, Plscr2,
Shpk, Slc22a23, Steap4, Gpx1, Pdxk, Rnd1, Vim, Sgk1, Clip4, Tspan4, Akap12, Socs3, Fos, Serpina3n, Bcl3, Ssc5d, Aox1, Smad3, Nacc2, Nrcam, Hbegf, Bdnf, Micall2, Hmox1, Pcdhga5,
Selenos, Cp, Synpo, Gcnt2, Pdgfa, Susd6, Csf1, Prkar1b, Cd151, Celf5, Cavin1, Rhob, Mcl1, Gpr146, Lgi2, Ank3, Flt1, Pdcd4, Dlc1, Pcdhgb4, Mpp1, Slc3a2, Nrn1, Igfbp3, Ddit4l,
C1s1, Gstm1, Btbd17, H1f2, Cd109, S100a11, Actn4, Srxn1, Pierce1, P4htm, Prss23, Ifitm2, Lcn2, Tnfrsf10b, Slco3a1, Nfkbiz, Crispld2, Clu, Piezo1, Bag3, Ston1, Plekha6, Ankrd50, Epha2, Tmem176a,
Shisa6, Tap1, Plec, Mafk, Sik1, Ociad2, Klhdc7a, E030030I06Rik, Arhgap20, Csmd1, Trp53inp1, Foxj1, Osmr, Sulf1, Lif, Anxa5, Hspb8, Hmga1, Ecm1, Osbpl5, Slc7a11, Jmjd8, Gclc, Cryab, Gdpd5,
Fth1, Scube3, Olfml3, Adipor1, Cd38, Pam, Azin2, Map3k8, Ptprn, Aldh1l1, Spsb1, Ptpn7, Mt2, Sin3b, Nxn, Ak5, Gch1, Ptgs2, Rnf149, Smpdl3a, Ecrg4, Rprm, Gria3, Sema3c, A2m,
Gm14681, Ak1, Cacna1a, Endod1, Inf2, Slc5a3, Cetn4, Il1r1, Rasl11a, Slc27a3, Ccl2, Slc2a9, Slc37a2, Casp4, Il11ra1, Rimbp2, Tm4sf1, Disp2, Mmp19, Cbs, Cx3cl1, Nmnat2, Ctsd, Vwa1, Mdm2,
Gpnmb, Nek6, Tex2, Abcb1b, Trf, Slc41a2, Cemip, Insig2, Fosl2, Cebpd, Ehd4, Pacsin1, Aldh2, Adamts14, Efemp2, Anxa2, Col5a3, Wfs1, Efna3, Gadd45a, C3, Tnfrsf1a, Scn1b, Pidd1, Sesn2,
Ptpn13, Cdkn1a, Tmbim1, Ano3, Msantd4, Arid5a, Nfkbia, Junb, Cdkn2b, Slc19a2, Dusp15, Lgals3bp, Mgmt, Dmpk, Sparc, Mgst1, Prdx6, Mrps6, Rab7b, Timp1, Svop, Samd4, Col4a6, Rhou, Arrdc4,
Parp3, Jade2, Epb41l1, Phlda3, Il4ra, Bphl, Fcgbpl1, Adamts1, Gbp2, Ulbp1, Pcp4l1, Tnfrsf12a, Vcam1, Rgs16, Pgs1, Ltbp1, Bcl2l1, Rarres2, Dcxr, Cybrd1, Tmc3, Cep170b, Lpin3, Cxcl10, Anxa7

Down-regulated or lower (250):
1700025G04Rik, Abcd1, Aif1l, Aldh1l2, Amph, Anln, Anp32e, Hap1, Arhgap11a, Arhgap19, Arhgap33, Armcx3, Ascl1, Aspm, Atad2, Atp1a2, Atp1a3, Atp6-ps, Rad54l, Aurka, Aurkb, B3gat1, Bcan, Bche, Bmp7,
Brca1, Brip1, Bub1, Bub1b, Ca3, Cacna1c, Cacng4, Cbx5, Ccbe1, Ccna2, Ccnb1, Cd24a, Cd276, Cd93, Cdc25b, Cdc25c, Cdc7, Cdca2, Cdca3, Cdca8, Cenpa, Cenpe, Cenpn, Cep55, Chst3,
Cip2a, Ckap2l, Clspn, Cntfr, Col11a1, Col28a1, Coro2b, Cracd, Dab1, Dbf4, Dck, Dhcr7, Cit, Dhfr, Dlgap3, Dlgap5, Dnmt1, Draxin, Dscam, Dtl, E2f2, E2f8, Ect2, Eln, Elovl6,
Epb41, Epb41l4a, Eri1, Espl1, Ezh2, Fam111a, Fam174b, Fancd2, Fanci, Fbln1, Fbln2, Foxm1, Fxyd6, Fzd9, Gas2l3, Gfpt2, Gjc1, Gpr17, Gpt2, Grm3, Haspin, Hells, Hes1, Hjurp, Hmcn1,
Hmgb2, Hmgb3, Hmmr, Hnrnpa1, Homer2, Idh2, Igfbp5, Incenp, Iqgap3, Kcnd2, Kif11, Kif14, Kif15, Kif18b, Kif20a, Kif22, Kif23, Kif2c, Kif4, Kit, Klf13, Knstrn, Kntc1, Lhfpl3, Lig1,
Lmnb1, Lpcat1, Lrrc4, Lrrn1, Mad2l1, Mapk4, Mapt, Mcm4, Mdc1, Megf6, Mex3a, Mfge8, Mki67, Mrc2, Mybl2, Myt1, Nasp, Ncald, Ncan, Ncapd2, Ncapd3, Ncapg2, Ncaph, Neil3, Nell2,
Nemp1, Neurl1b, Nkd1, Nlgn3, Nnat, Npnt, Nrep, Nsd2, Nsg2, Nup210, Nusap1, Pbk, Pcdh10, Pcdhgb7, Pclaf, Pcx, Pde1c, Pif1, Pimreg, Plk1, Plk4, Plxnb3, Plxnc1, Pola1, Pole,
Polg, Polr3k, Pou3f4, Prc1, Prr11, Prr18, Racgap1, Rad21, Rad51ap1, Ramp1, Rap1gap, Rassf2, Rbl1, Rbmx, Rcor2, Rftn2, Rims4, Rtkn2, Sall3, Scarb1, Sdc3, Septin3, Septin6, Sez6, Sez6l,
Sgo1, Sh3d19, Slc15a2, Slc24a3, Slc25a18, Slc38a1, Slc38a2, Slc38a3, Slc6a1, Slc6a11, Slitrk2, Smad5, Smc2, Smoc1, Sncaip, Snn, Sox11, Sox8, Spag5, Stard4, Stil, Svep1, Syt7, Thtpa, Ticrr,
Timeless, Tk1, Tle6, Tmem164, Tmpo, Tmsb10, Tmtc2, Top2a, Topbp1, Tppp, Tpx2, Trim59, Troap, Ttk, Ttyh3, Txn1, Tyro3, Uhrf1, Usp1, Vash1, Blm, Wsb1, Xylt1, Zeb1, Zwilch

Gene list: Cytoplasmic-To-Nuclear Translocation Rna-Binding Hur GSE137323 1
Study: GSE137323
